# IKZF1 MUT MOUSE GSE2501 CREEDSID GENE 1730

Organism: Mus musculus
Source: Enrichr library TF Perturbations Followed by Expression
Set type: genes differentially expressed after knockdown, knockout, mutation or overexpression of the named gene
Resource: http://www.ncbi.nlm.nih.gov/geo/

Up-regulated or higher (313):
Abcg1 Acaa2 Actg1 Actn1 Actr2 Actr3 Adcy7 Adgrl1 Ankfy1 Anxa11 Ap1s1 Ap2m1 Ap3s1 Hap1 Apoe Arf1 Arf5 Arfgap2 Arid1a Arid2 Arpc2 Arpc3 Atl2 Atp5f1a Atp5f1c
Atp5pf Atp6v1g1 B2m Bach1 Brk1 Bud31 Calm2 Camp Ccnb2 Ccng2 Cct5 Cd164 Cd24a Cd3e Cd47 Cd5 Cd53 Cd96 Cdan1 Chd4 Ckap2 Cog6 Col1a2 Copb2 Cox7c
Creb3l1 Ctdsp2 Ctnnb1 Ctnnd1 Ctsd Cxxc1 Cyc1 Cytip Dcaf12 Ddx17 Ddx5 Dek Dnaaf10 Dnajc7 Dntt Dpf2 Dynll1 Eeig1 Efna3 Eif4a2 Emg1 Emp1 Eng Epc1 Erh
Ero1b Fam120a Fkbp8 Flii Foxo4 Frmd8 Fryl Fscn1 Gimap4 Gltp Glul Gnai2 Gng5 Gnl1 Got2 Gpn3 Gpr50 Gtpbp2 H1f0 H2ac6 H2af-ps2 H2az1 H3f3a Hcn2 Hdac2
Hdgf Hdlbp Hgs Hif1a Hk1 Hnrnpa2b1 Hnrnpdl Hnrnph1 Hsd17b11 Hsp90aa1 Hspa8 Hspd1 Htra2 Htt Ica1 Id2 Ift88 Il27ra Ilf3 Immt Inpp4a Isoc1 Itgb1 Itm2a Itm2b
Itpk1 Jak1 Jmjd6 Kdelr1 Kdm3b Kif22 Kmt2a Kmt2e Krtap5-1 Laptm4a Laptm5 Lck Limk1 Lrwd1 Lta4h Ltb Macf1 Maf1 Man2c1 Mat2a Mbnl1 Mbtps1 Mcl1 Med1 Med22
Mef2d Mfge8 Midn Mogs Morf4l1 Mrpl52 Msn Mxd4 Myb Mycbp2 Myh9 Naca Nav2 Nisch Nomo1 Nudcd3 Nudt3 Numa1 Oga Ogt Pabpn1 Pcbp1 Pcdha12 Pcid2 Pcna
Pdcd4 Phlda1 Pigq Pla2g1b Plekhb2 Plk3 Plxnd1 Polr2a Ppp1r18 Ppp2r5a Prpf8 Psma3 Psmc6 Ptma Ptms Ptpn18 Pvalb Rab11b Rab18 Rac2 Rad21 Rae1 Ralbp1 Rbbp7 Rgs10
Rgs14 Rmnd5a Rnf10 Rnf38 Rpia Rpl10 Rpl21 Rpl22l1 Rpl37a Rpl5 Rpl7 Rplp0 Rps15a Rps17 Rps19 Rps24 Rps26 Rps3 Rps4x Rps6 Rsph1 Rsrp1 Rtn3 Rtn4 Rxrb
S100a14 S100a8 Satb1 Scn1b Sct Sec11a Sf3b2 Sh2d1a Sh3bp1 Sh3gl1 Shisa5 Sidt2 Skp1 Slc1a5 Slc30a3 Slc6a9 Smc4 Smoc1 Snrpe Snu13 Snx6 Sp3 Spata13 Spcs2 Sprr1b
Sprr2e Add1 Srsf11 Srsf3 Srsf6 Ssbp2 Ssx2ip Stard7 Stat5a Stk40 Stmn1 Stom Stx2 Sun2 Surf4 Svil Tab2 Tagln2 Tango2 Tbxa2r Tcf12 Tcof1 Thy1 Tial1 Tln1
Tmem123 Tmem176b Tmod3 Tmsb10 Tmsb4x Tnip1 Tnpo2 Tnrc6a Tpt1 Traf4 Tram1 Trim11 Trim25 Trim28 Trim43b Tspan32 Tspo Tubg1 Txnip U2af2 Ubap2 Ubb Ubc Ube2l3 Ube2r2
Unc119b Uqcrc2 Usf2 Vapa Wbp11 Wdr82 Wls Xpo6 Ypel3 Ythdc1 Zbtb45 Zfand5 Zfp36l1

Down-regulated or lower (224):
Imp3, Tle5, Arl6ip1, Pnkp, Rps7, Arhgef1, Sft2d1, Myl12a, Akt1, Mast3, Cox6a1, Rnasek, Rpl13a, Echs1, Anxa2, Ruvbl2, Cd8a, Gapdh, Tmem160, Lgals1, Mien1, Rps23, Pkm, Psme3ip1, Coro1a,
Ssrp1, Irag2, Hnrnpm, Brox, Nsmce1, Ptp4a3, Alyref, Rps28, Rps5, Gnb2, Syf2, Atp6v0e, Ramp1, Snrpg, Krt8, Calm3, Sec61b, Anp32b, Septin9, Ckap5, Os9, Akr1a1, Ddx39b, Arhgdia, Mif4gd,
Ywhaz, Cdca8, Cdc20, Ogfr, Tkt, Srsf2, Dap3, Mrpl27, Gtf2h4, Rps11, Clk1, Rpl34, Nup54, Endou, Snrpd2, Uqcrq, Ndufb8, Arl2bp, Polr2g, Myl12b, Dscaml1, Ndufb9, Ptpa, Usp3, Rpl13,
Hcls1, Psma6, Crnkl1, Ran, Bcat2, Clk3, Crip1, Dbnl, Sin3b, Sla, Ctsl, Rab24, Lsp1, Atp6v0c, Map4k2, Selenot, Rasal3, Ybx1, Pnrc2, Trpc4ap, Top2a, Eif1, Smarca4, Stoml2, Ptprcap,
Ly6d, Gtf2b, Pomp, Cdk1, Fermt3, Rnf167, Npc2, Ppdpf, Rpl19, Rpl8, Cd2, Cd4, Use1, Bub3, Psmd9, Atp5f1e, Uqcr11, C12ORF57, Psma5, Cdkn2d, Hat1, Atox1, Sec13, Trpv2, Cfl1,
Akt2, Msrb1, Snrnp25, Rnps1, Sdhd, Nnt, Psmb8, Eif3d, Tmem14c, Rps2, Atg12, Rpl18, Fbl, Rbm8a, Ndufa9, Prpf31, Ndufa11, Clic1, Atp5mk, Nrdc, Ndufb6, Ube2s, Uqcr10, Cdc37, Cd27,
Psma2, Eef2, Pgk1, Rpl41, Tmem223, Hmgcl, Ndufa7, Nop10, Haus3, Lypla2, Sf3a3, S100a13, Tuba1b, Psmb3, Sf3b5, Cd8b1, Aamp, Tradd, Polr2f, Ifi27, Smu1, Cyba, Ddx54, Ssna1, Hacl2,
Smdt1, Banf1, Trbv1, Acp5, Psmd4, Atp5po, Uqcrh, Ppp2r5d, Jund, Uqcrc1, Rpl3, Eif3g, Mns1, Anxa6, Idh2, Psmb10, Arhgap45, Nans, Fnta, Pla2g12a, Mcm7, Timm13, Eef1a1, Cstb, Gga1,
Snrpb, Puf60, Saraf, Med27, Sem1, Nbeal2, Atp5if1, Rpl6, Hnrnpl, Txnl4a, Nucleolin, Rpl36, Dgka, Rpl28, Ablim1, Fam107b, Ccnd3, Csnk1g2, Cct7, Rcc2, Tuba1c, Pdhb, Elob, Lsm4

Study: GSE2501
